# Sox30 Key Regulator Spermiogenesis GSE113073 1

Organism: Mus musculus
Source: Enrichr library RNAseq Automatic GEO Signatures Mouse
Set type: genes differentially expressed between conditions of a GEO RNA-seq study

Up-regulated or higher (250):
1700001F09Rik, 1700030C10Rik, 2310011J03Rik, 2810025M15Rik, 3110053B16Rik, 3110070M22Rik, 9330182O14Rik, Abhd17a, Adck1, AF067063, Agr3, Akr1c19, Akr7a5, Akt1s1, Aldh3b1, Alkbh7, Amdhd2, Amotl2, Apoc2, Apoc2l, Aprt, Arhgef15, Art5, Arvcf, Atp5f1d,
Avpi1, Bad, BB287469, Bcl7c, Bloc1s4, Btbd17, C130073F10Rik, C8g, CAAA01093158.1, Ccdc134, Ccdc88b, Ccl27al, Cd320, Cdpf1, Cfap184, Cfap298, Chct1, Churc1, Ciapin1, Clasrp, Clcnka, Cldn5, Clec4g, Coa3, Coq8b,
Cradd, Crk, Csrp2, Cyp2c55, Ddit4l, Ddx27, Dhrsx, Dmrtb1, Dock2, Dusp15, Dvl1, Dynlt1a, Dynlt2a2, Egln2, Ehbp1l1, Eif2b2, Eme2, Enkd1, Eno1b, Eppin, F10, Fam98c, Fem1al, Fhit, Fibcd1,
Fkbp8, Frmd8, Frs3, Fxr2, Galk1, Gfap, Ggnbp1, Gjb3, Gkn2, Gm10243, Gm10338, Gm10642, GM10717, Gm10941, GM11168, Gm12919, Gm13019, Gm14414, Gm15501, Gm16505, Gm18600, Gm20696, Gm20878, Gm3149, Gm3375,
Gm3402, Gm3409, Gm3443, Gm3476, Gm3486, Gm3543, Gm3573, Gm3676, Gm38030, Gm4204, Gm5070, Gm5340, Gm6159, Gm6309, Gm7887, Gm8127, Gm8159, Gm8615, Gnl1, Gpatch3, Hdac1-ps, Hdac5, Hexim2, Hirip3, Hk3,
Hspb1, Ift22, Iqcc, Itgb1bp1, Josd2, Kank3, Kcnk10, Kpna2rt, Lamtor5, Lcp2, Leng1, Lrrc73, Lsm10, Ltb, Map1lc3a, Map2k2, MARC2, Mblac1, Megf10, Mepe, Mesp1, Mgst3, Mlec, Mnd1, Mob3b,
Mpl, Mpp2, Mrpl41, Mst1r, Mucl1, Myl10, N4bp3, Nedd8, Neu2, Nherf4, Nkx2-4, Nkx6-2, Nme9, Nmnat3, Nop53, Nsg1, Ntpcr, Nudt14, Nudt18, Nudt3, Nuggc, Odad3, Ogfod2, Or6s1, Otoa,
P2rx5, Pard6a, Pcdh12, Pck1, Pebp1, Pex11g, Pgp, Pif1, Pigyl, Pink1, Plxnd1, Polr1has, Pradc1, Prss56, Psmd13, Psmd9, Ptprn2, Rab3c, Rhox3e, Rhpn1, Ring1, Rnaseh2c, Rpl14-ps1, Rpl15, Rpl21,
Rpl26, Rpl31-ps13, Rpl35a-ps2, Rpl35a-ps3, Rpl35a-ps4, Rpl35a-ps6, Rplp0, Rpp25l, Rps18, Rps2, Rps3a2, Rpsa-ps10, Rsph6a, Rtkn, Sco2, Septin12, Slc25a28, Slc25a35, Slc6a20a, Smpd5, Snrnp25, Spef1l, Spmip11, Spns1, Srms,
Stk10, Sult4a1, Tbcc, Tcstv6b, Tie1, Tmed6, Tomm40, Tpgs1, Trappc1, Trappc6a, Tsga10ip, Ubxn6, Upk3bl, Vav1, Vcp-rs, Vmn1r40, Vsig2, Xkrx, Xrcc1, Ybx2, Zbtb22, Zfp125, Zfp251, Zfp998, Zmynd10

Down-regulated or lower (250):
1700001K19Rik 1700009N14Rik 1700012A03Rik 1700020A23Rik 1700025C18Rik 1700031M16Rik 4921511C20Rik 4930402K13Rik 4930407I10Rik 4930408O17Rik 4930488N24Rik 4930519F09Rik 4930519F16Rik 4930523C07Rik 4930533K18Rik 4930553M12Rik 4930563I02Rik 4930567H17Rik 4930596D02Rik 4933402J07Rik 4933405O20Rik 4933416I08Rik 4933436I01Rik 9530002B09Rik Acot10
Acot9 Acte1 Actl10 Actrt1 Actrt3 Adam29 Adam4 Adam6a Adam6b Amn Aox3 Aqp7 Asb12 Asb15 BC048562 Bpifa3 Btbd35f2 Btbd35f5 Btg1b Btg1c CAAA01000182.1 Capza1b Catsper1 Catsper3 Ccdc121rt2
Ccdc202 Ccdc54 Cct8l1 Cd5l Cers2 Ces1a Chd5 Cldn34-ps Cldn34c3 Cldn34c4 Clmb Cntnap5b Cpa5 Cpsf4l Cpxcr1 Cpxm1 Cyp17a1 Cyp4f37 Cytl1 Defb33 Dlx5 Dnajc5b Dpysl3 Drc11l Dsg1a
Dusp21 Dyrk2 Efcab3 Eya4 Fam124b Fat4 Fhl5 Fndc8 Fscb G6pd2 Garin4 Glt6d1 Gltd3 Gm11978 Gm12206 Gm12209 Gm14367 Gm14725 Gm14957 Gm15229 Gm16445 Gm20738 Gm20803 Gm20825 Gm20852
Gm20865 Gm20924 Gm20946 Gm21117 Gm21497 Gm21573 Gm21812 Gm21858 Gm21868 Gm28269 Gm3527 Gm381 Gm4764 Gm4772 Gm4787 Gm4868 Gm5174 Gm5334 Gm5646 Gm5901 Gm5913 Gm5935 Gm614 Gm6744 Gm6760
Gm6812 Gm7073 Gm7103 Gm7191 Gm7356 Gm7745 Gm7853 Gm8761 Gpr15 H1f7 H2AFB1 H2al1g H2al1m H2al1n H2bl1 Hdac11 Heatr9 Hmgb4 Ica1 Ifi209 Igkv4-63 Insl3 Iqcf1 Iqcf4 Iqcf6
Iqcm Irf6 Izumo2 Klf17 Klk1b7-ps Klk1b8 Lelp1 Lipf Lrrc72 M1ap Mgat4f Mical2 Morn3 Necab3 Noxred1 Or14j9 Or1l4b Osgin1 Ott Oxct2a Oxct2b P3r3urf Pcdhgb2 Pcsk1 Pfn3
Pkhd1 Plekha6 Pln Pmis2 Potefam3b Ppp1r2-ps1 Ppp1r2-ps7 Ppp4r3c2 Pramel3a Prkcd Prr30 Prss52 Rag1 Rasal1 Rassf9 Rbm31y Rnf133 Rnf148 Ropn1 RP23-313J14.7 RP23-422L16.28 RP24-278L20.1 Samt1c Satl1 Scube2
Septin4 Sh3yl1 Slc25a41 Slc39a12 Slc44a5 Slc66a2 Smim9 Smok3a Smok3c Snn Sohlh2 Spaca5 Spaca6 Spam1 Spata25 Spata31 Spata31d1c Spem1 Spem2 Spmip8 Spz1 Stk-ps2 Stpg3 Stra8 Tac1
Tafa3 Tesl1 Tesl2 Tex13c1 Tex35 Tex38 Tex44 Tex48 Tex55 Tmem144 Tmem239 Tmem86b Tmem95 Tmod1 Tmsb15a Togaram2 Tppp2 Trim80 Tssk6 Txndc2 Ubqlnl Wbp2nl Wmp Zdhhc25 Zfp458

Study: GSE113073
